CRCGN014_HEPG2_24H:M17
Homo sapiens, Harmonizome dataset Carcinogenome Chemical Perturbation Carcinogenicity Signatures

4,4'-ddt 40.2 um perturbation at 24 h in HEPG2 (Carcinogenome)

Set type: small molecule perturbation
Association: gene-small molecule perturbation associations by differential expression of gene following small molecule perturbation
Measurement: gene expression by L1000 assay

Increased expression (194):
CNPY3, ST3GAL5, STX1A, TRIB3, INPP1, GRB10, MICALL1, FOSL1, TIMP2, EIF4EBP1, ARHGEF2, KIFBP, KLHL21, POLD4, IER3, MVP, SQOR, MTHFD2, CAB39, IGFBP3, PRAF2, GFPT1, IL4R, LCN2, ANO1,
MYC, TOMM34, ZFP36, DFFA, DDIT4, SLC35F2, NANOS3, PMAIP1, BZW2, NPDC1, ACOT9, VAT1, SMAD3, YARS1, SARS1, TRIB1, ABCC5, PDGFA, PTPN12, EGR1, CXCR4, PPP2R5E, NOTCH1, TXNRD1, CASC3,
SOX4, NOL3, GTF2E2, FOS, HERC6, RELB, DSG2, ATF6, CXCL2, FPGS, PPP2R3C, SQSTM1, XPNPEP1, RFNG, BIRC2, TERF2IP, CHN1, PSMD2, CLPX, GARS1, SFXN3, GTPBP2, TGFB1I1, SMURF2, TES,
SH3GLB1, PPARG, AARS1, PTPN14, NPC1, FLCN, DNM1L, RALB, CSNK1E, IGF2BP2, MAPK13, F2R, TICAM1, LRP10, CYP20A1, ITGA2, MNAT1, PRKCQ, CSGALNACT2, CYCS, ARID5B, CARS1, ARAP2, PRR15L, NUP58,
VPS4A, MEAF6, PPARD, MAFF, ARAP3, TRIM13, YIPF3, BMPR2, HGS, MAP7D1, CAMTA2, P2RY10, DENND4C, DDX10, CDH5, ALAS1, MCOLN3, VPS37B, KDM5A, MBNL2, FHOD1, BICRAL, STN1, MTMR6, KRT86,
IQGAP1, ARHGDIB, SLC35A3, NFKBIE, ANKRD11, MTERF3, IFRD1, RAB11FIP2, EIF6, XPOT, GIPC1, SH2B3, ASCC1, LRCH3, DUSP6, HSD3B2, TAX1BP1, MYO5A, RASSF2, COLGALT2, CAP1, MRPL37, SERPINE1, EPRS1, TRIM8,
TREM1, LORICRIN, MEA1, THBD, CCDC85B, BECN1, LOC128125814, ATP6V1E1, RGS10, ZBTB35, CLTB, FBXO7, ACTN4, CAMK1D, TPM4, RBKS, GSK3B, TIE1, SUN2, SLC1A5, MACF1, ITCH, CASK, CDC42BPB, MMRN2,
S100A11, BYSL, RNF103-CHMP3, SPSB1, KLF6, ITGA5, TBPL1, TRAM2, IER2, CD9, SUMF2, JOSD1, FZD1, RNF24, ABHD6, VEZT, MNT, FUT1, EHD4

Decreased expression (221):
B4GAT1 PLEKHJ1 MELK MYBL2 POLE2 RPS4Y1 PSRC1 CCNB1 DERA TCTN1 CDK1 CCNA2 TOP2A UBE2C ISOC1 ABCB6 POLR1A ADI1 BIRC5 PLK1 PCNA LBR CD320 SUV39H1 HMGCS1
BLCAP AURKB ECH1 CDC20 ANKRD10 EPB41L2 PGAM4 IDH1 TSPAN4 LSM6 NT5DC2 NIPSNAP1 TNFRSF21 TMEM109 LDHD CEBPA PARP1 ASF1B CRELD2 ICAM3 HMGCR STMN1 MCM10 BUB1B YKT6
PGM1 TK1 HAT1 TEDC2 NRIP1 ALDOC CHEK2 KIF11 ACAA1 TLR4 PPIC LRPAP1 NUP85 CDC25B HADH DCK RPA3 POLD1 MLEC FEN1 KIF4A FANCI HMGA2 COG4 DAG1
AGL DHX29 GINS2 ZNF586 TFDP1 SOAT2 SLC25A10 ERBB2 EXO1 ELP4 TRIP13 CDC25A KIF15 SLC25A20 ITGAE NCAPH NUDT1 NISCH ALDH1A1 PROS1 GLRX5 TMEM97 CDK2 POLK NFIL3
G3BP1 DNAAF2 UQCR10 FZD7 PCCB PGRMC1 SLC37A4 DNMT1 LRIG1 CDC6 PRCP MAD2L1 THAP11 FGFR4 TBC1D10C PIK3R4 SPAG5 SHMT1 DSCC1 FIRRM ATP7B PARPBP TIMM8A ERCC6L BLM
RNF123 SLC35A1 CNDP2 SPDEF NRTN RBM15B SNRPD3 DHFR NNT STAT1 SLC25A1 SNRNP40 HACD3 KIF22 UNC119 PRPF4 LMNB1 KDELR2 RMI1 AMT FDFT1 DLGAP5 KIFC1 ATP6V0B INTS5
RAD54L PDGFRL RPIA MAP4K1 MYCBP CENPM POLE PLCB3 OIP5 TMPRSS6 PIGN MCM5 CHAF1A SLC29A2 MRPL16 ZWINT GTF2A2 CDC45 HMMR NUP107 MSH6 CDCA8 TTC38 QTRT1 BLMH
NLRP2B KLHDC2 HSPB1 OXA1L STIMATE HMGN3 RFC5 RPS5 POLR2L MVD INCENP CEP76 PPP1CC GCH1 CAAP1 SPDL1 POLA2 PSKH1 TMPO FANCG UBR7 DDB2 DTL GMNN CEP55
HMGB2 TRAIP PSME2 CLCN2 PXMP2 CLASRP PIP4K2B ECT2 AUH RFC3 MAP3K4 PFKFB1 NCAPG2 CDCA3 LRRC61 CHMP6 ANKFY1 FAM111A CENPX PHB1 SNRNP25
